Organism: Homo sapiens
Source: CM4AI KOLF21J CRISPRi Gene Perturbation Atlas, Harmonizome

Up-regulated genes (303):
AANAT ABI3 ACADM ACTG1 ADAM7 ADCY4 ADGB ADH1A AFMID AGTR1 AHCYL2 AIMP1 ALLC ANKRD13C ANKRD27 ANXA10 ANXA6 APOE AQP7 ARHGAP15 ARL2BP ASIC4 ATXN7L1 B3GNT8 B4GALNT2
BDKRB1 BIRC7 BRI3 BRSK2 C11orf91 C17orf58 C1orf146 C20orf202 C6orf163 CADPS2 CAPN2 CASP4 CBX8 CCDC91 CCNA1 CCNO CCR8 CD226 CD34 CD8B CDK19 CDK6 CENPA CFAP65 CFAP97D2
CFHR5 CHAT CIITA CLEC4D CLEC7A COMMD8 COPZ2 COX6A1 CRX CSGALNACT2 CSNK2A3 CXCR6 CXorf58 CYP8B1 DEFB108B DLD DLL4 DLX3 DND1 DNMT3L DOCK5 DPH3 ECM1 EEF1A1 EFCAB12
EIF3A ELF5 ELOA ERAL1 ERVV-2 ESYT2 EXOSC10 F13B FABP3 FAU FBXL3 FITM1 FKBP8 FSCN3 FTL FZD5 GABRB2 GCM1 GDF9 GFER GHRH GIT1 GJA3 GJA4 GLB1L
GOLGA6L4 GOLGA7B GOLGA8K GOT1 GSKIP H2BK1 H2BW1 H3C13 HAO1 HLA-DRB5 HMGA1 HPS4 HSP90AA1 IER3 IFIT2 IFT81 INSM2 IQCF1 IRX1 ISLR ITGA10 ITGAL ITGAX KCNA5 KCNA6
KCNE1 KCNK9 KCNS1 KCNT1 KCNV1 KIDINS220 KIF4B KLK4 KRT12 LAMB3 LCN9 LILRB4 LKAAEAR1 LOC124901449 LRRC24 LRRC3C LRRC71 LRRN4 LSG1 LST1 LY96 MAB21L2 MAL MANF MAP6
MB MEGF6 MEIS2 MMEL1 MRPS23 MRTO4 MS4A3 MSX2 MYH13 MYL4 MYOM3 MYSM1 NANP NEBL NKX6-1 NLRP10 NME2 NOP10 NOXO1 NPY1R NRSN1 NTN5 OR2A42 OR52H1 OR6F1
OTOF OXGR1 OXT P2RX2 PACC1 PBX2 PCBD1 PCDHB6 PDE6A PIK3C2A PIK3C2G PIWIL3 PLA2G4D PLAAT3 PLEK2 PLEKHG7 PLEKHH3 PNMA6F POM121C POTED POTEJ POU3F2 PRH2 PTCRA PTPN22
PXT1 R3HDML RAMP1 RASSF10 RAX RBM3 RGP1 RPL13 RPL15 RPL18A RPL23 RPL23A RPL24 RPL26 RPL3 RPL30 RPL35 RPL37A RPL38 RPLP1 RPLP2 RPS12 RPS15 RPS18 RPS19
RPS24 RPS28 RPS3A RPSA RSPH1 RXYLT1 SAG SBSN SCGB3A1 SEC13 SERPINB7 SERPINB9 SFTPD SLC13A3 SLC22A16 SLC2A3 SLC2A7 SLC46A3 SLC6A17 SLC6A18 SLC7A9 SLC9D1 SLITRK1 SLITRK3 SMCO3
SMIM34 SNAPC2 SNX2 SOX1 SPATS1 SPTBN5 SRRD SSR4 SSTR1 STX7 TAS2R19 TAS2R31 TAS2R43 TBC1D19 TCEA1 TCERG1 TDO2 TDRP TEX101 TH TM4SF1 TMEM151A TMEM31 TNFRSF14 TOMM20
TOMM7 TPT1 TRADD TRIM61 TSEN15 TTC39C TTC5 TVP23B UBE2L5 UBQLN1 USP48 VANGL1 VSIG2 VSNL1 VXN WDR87 WEE2 WFDC10A WNT7B ZC2HC1B ZC3H6 ZKSCAN1 ZMYND15 ZNF492 ZNF536
ZNF554 ZNF765 ZSCAN25

Silenced gene: NDUFV2
